# CPC005 A549 6H-periplocymarin-10.0

Organism: Homo sapiens
Source: Enrichr library LINCS L1000 Chem Pert
Set type: genes differentially expressed after treatment with a drug or compound
Resource: https://clue.io/

Up-regulated or higher (150):
ABCF2 ACSF2 ADCYAP1 ADM AK2 AKIRIN2-AS1 AKR1A1 AKR1B1 AMDHD2 ANGPT2 ANKRD10 AP2S1 AQP1 ARHGAP28 ARHGAP33 ARID1A ARID5B ASIC2 ATP11A ATP1A1 ATP2B1 ATXN10 AURKA BCL6 BIN2
C11orf71 C1QA C6orf47 C6orf62 CA14 CA4 CACNG4 CACNG5 CAPN10 CARMIL1 CCDC59 CCKAR CCKBR CCNC CCND2 CCR9 CD44 CDH4 CENPS CEP72 CEP76 CHD8 CHI3L1 CHML CHMP1B
CKB CNPY2 COA1 COIL COL10A1 COL1A1 COL1A2 COPZ2 CPD CRBN CSNK2A1 CYLD CYP51A1 DCTD DDB1 DHRS12 DPM2 DSG2 DSN1 DUSP5 DUT ECH1 EIF1AX EMC7 EPS15
FAIM FBXL12 FBXW10B FGF5 FRY GABRB3 GJD2 GLP2R GLUL GNA11 GNB2 GPR107 H4C4 HAX1 HBB HCFC2 HDAC6 HEMK1 HNF4A HNF4G HNRNPA3 HNRNPAB HOMER2 HTR5A IGF1R
JPT2 JUN KLC2 LAP3 LST1 MPC2 MYOZ2 NABP1 NOS3 NPC1 NPR2 NRP1 NTRK2 NUDT7 NUSAP1 OXA1L PAGR1 PAX4 PDE4DIP PEX1 PGRMC1 PHKB PKP3 PLCE1 PLXND1
PPIL2 PPP1CA PPP2R5B PPP2R5C PRCP PRKAG2 PTMA RAB3GAP2 RABL6 RAD50 RIPOR1 SFI1 SH3BP5 SIRT3 SLC5A6 SPACA9 SYK TAF1A TBC1D1 TLCD3A TRIM13 UTP14A XBP1 XPNPEP1 ZC3H7B

Down-regulated or lower (109):
ABCG1 ABHD6 ACAA1 ACOT7 ACSL5 ACTL7A ADAR AGXT AKR1C1 ALDH9A1 ALDOA ALX4 AMBN ANO2 ARPC2 ASB4 B4GALT7 BCAT2 BNC2 BSPRY C2 C3 CCNK CDC14B CENPC
CLEC1B COL18A1 COL4A3 COX7B CRCT1 CSF2RA CSNK1A1 DALRD3 DAXX DDX19A DHRS2 DHX16 DICER1 DNAH3 DNAJB12 DOCK6 DR1 DTNA EGFR EML3 ENPP1 FAM163A FAM174B FAM53B FAP
FEV FOXO4 GAR1 GJB3 GSK3A HFE HIPK2 HSP90B1 HSPH1 ICAM3 IDH2 IFT74 IGHM IL1B JMJD7 JPT2 KCND3 KDR KIAA0509 LBP LINC00652 LMX1B LPGAT1 LYRM1 MCM3AP
MELK METTL4 NOC2L NOSIP NPEPL1 NRAS NREP NTRK2 PCM1 PFKL PHGDH PPIE PPP1R15A PPP1R16B PRDM2 RABEPK RASA1 RECK RFC2 RNMT RPAP1 SUGCT TACC2 TAT TBX3
TCF3 TMEM109 TRIB3 VIPAS39 WASHC4 ZNF586 ZNF638 ZNF821 ZNF83
